Organism: Homo sapiens
Source: KEA3, kinase perturbations GEO library
Content: genes that change after a single kinase is perturbed (GEO study)

Genes (295):
ACADM, ADAR, AFTPH, AICDA, AKAP11, ALDOC, ALOX5AP, ANXA6, AP1G1, AP3M1, APEH, ARF3, ARHGAP18, ARHGAP30, ASNS, ATAD1, ATP5F1D, ATP5MF, ATP6V1C1, BHLHE40, BLNK, BNIP3L, BTG1, BTK, BTLA,
C11orf58, CAB39, CCNG1, CCNI, CD22, CD37, CD44, CD48, CD69, CDC23, CDCA7L, CDV3, CHI3L2, CHORDC1, CKS1B, CORO1A, COX8A, CPNE1, CREB5, CSNK2B, CYFIP2, CYTIP, DARS1, DBI, DCP2,
DENND2D, DEPDC1B, DHCR24, DOCK8, DPM1, DPYSL2, DST, DUSP10, DUSP5, EEF1G, EGR2, EI24, EIF1, EIF2A, EIF3A, EIF3H, EIF3L, EIF4B, EIF4G3, ELF1, ELL2, ERO1A, ERRFI1, ETS1, FADS2,
FAM107B, FAM120A2P, FAM9C, FCER2, FCMR, FDFT1, FGR, FKBP8, FYN, GAGE13, GAGE2B, GAGE2E, GARS1, GLCCI1, GLDC, GPD2, GRN, GTF3A, H1-2, H1-3, H1-4, H2AC6, H2AC7, H2BC13, H2BC14,
H2BC18, H2BC4, H3C11, H3C2, H3C4, H3C8, H4C3, HAUS4, HECW2, HERPUD1, HHEX, HLA-A, HLA-B, HLA-E, HLA-G, HMGCS1, HNRNPA3, HTT, HVCN1, IKZF2, IL2RG, IL32, IRAG2, IREB2, ITGB7,
JAK1, JCHAIN, KHDRBS1, LAPTM5, LAT2, LCP1, LGTN, LNPEP, LPXN, LSM4, LSP1, LTA4H, LY86, MAPKAPK2, MDH1, MDH2, MFN1, MFSD1, MIF, MRPS10, MRPS15, MS4A1, MSL2, MTPN, MYC,
MYCBP2, MYO1G, NCAPD2, NCKAP1L, NIPA2, NR3C1, NRN1, NUDT4, OXA1L, P2RY8, PABPC1, PALM2AKAP2, PAN3, PBX3, PCM1, PCNP, PDLIM1, PFKFB4, PGK1, PHB2, PIP5K1B, PLCG2, PLEK, PLXNC1, PPP1R15A,
PRDX6, PRKAA1, PRKAR1A, PRKCH, PTEN, PTGES3, PTMA, PTPN6, RAB7A, RACK1, RAN, RASA1, RASSF2, RDH11, REL, RGS1, RHOA, RMRP, RPL10A, RPL11, RPL13A, RPL18, RPL18A, RPL21, RPL23,
RPL23A, RPL24, RPL26, RPL27, RPL29, RPL3, RPL30, RPL31, RPL35, RPL37A, RPL38, RPL39, RPL4, RPL7, RPL7A, RPL8, RPL9, RPLP0, RPLP1, RPLP2, RPS10, RPS11, RPS12, RPS14, RPS15,
RPS15A, RPS16, RPS17, RPS18, RPS19, RPS2, RPS20, RPS21, RPS26, RPS26P11, RPS27, RPS27A, RPS28, RPS3, RPS3A, RPS5, RPS6, RPS8, RPS9, RPSA, SARS1, SCD, SELENOH, SEPTIN9, SERP1,
SH3BGRL, SHMT2, SLAIN1, SLAMF6, SLAMF7, SLC12A6, SLC25A5, SLC25A6, SLC2A3, SLC38A2, SLC7A5, SLC9A7, SNORD116-14, SNORD116-15, SNORD116-19, SNORD33, SSBP2, SUB1, TAF15, TARDBP, TARS1, TCF12, TIPARP, TMED9, TMEM131L,
TMSB10, TMSB4X, TNFAIP3, TNFRSF13B, TP53, TPT1, TRAPPC1, TRAPPC5, TRIP13, TSPAN3, TTC39C, TUG1, TXNDC12, TXNDC5, TXNIP, UBC, UCHL5, UGT2B15, UQCRC2, WARS1

Set: JAK1 KNOCKDOWN HUMAN GSE37012 SAMPLE 1936
